Organism: Mus musculus
Source: Enrichr library HDSigDB Mouse 2021
Set type: gene signatures collected for Huntington's disease research
Resource: https://www.hdinhd.org/

Genes (337):
Abcd2, Ace, Ackr5, Acsbg1, Adamts3, Adora2b, Agbl1, Alpl, Alx1, Alx3, Alx4, Ankrd45, Anxa1, Apbb1ip, Apobec1, Aqp1, Arhgdib, Arl4d, Arx, Batf, Bmp15, C1qtnf7, C2, C3ar1, Calb1,
Calb2, Calcr, Camk2a, Cbr1, Ccdc177, Ccdc3, Cck, Ccn3, Ccnd2, Cfap52, Cfap54, Ch25h, Chl1, Chrdl1, Chrm1, Chst7, Cited1, Cldn10, Clic6, Cnpy1, Cnrip1, Cntn1, Cntn5, Cntnap3, Cntnap4,
Coch, Col19a1, Colec12, Coxfa4l2, Cpa2, Cped1, Cpne4, Cpne5, Crb2, Crym, Cubn, Cxxc1, Dct, Ddah1, Ddn, Ddr1, Dgkg, Dio2, Dlx1, Dlx2, Dlx6, Dmrt3, Dmrta1, Dmrta2, Doc2b,
Dusp14, Dusp6, Edar, Ednrb, Efcab6, Egr3, Emx1, Emx2, Emx2os, Eomes, Epha5, Epyc, Eva1c, Eya1, Ezr, Fam162b, Fam163a, Fam181a, Fam81a, Fbxo40, Fezf1, Fezf2, Filip1, Flrt3, Fmo1,
Fmo4, Foxg1, Foxo6, Frem1, Frk, Frmd7, Frrs1, Fstl5, Gabra5, Gad2, Galnt9, Gbp2b, Gcnt4, Gda, Gdf5, Ggt5, Glce, Gldc, Gpnmb, Gpr149, Gpr88, Grin2b, Grin2c, Grm1, Grm2,
Gsx1, Gsx2, Gucy1b2, Hapln1, Hcar1, Helt, Heph, Hrh3, Hrnr, Hs3st2, Hspb8, Htr1f, Htr3a, Igfbpl1, Ikzf1, Inka2, Insm1, Ipcef1, Islr2, Itga11, Kcnc4, Kcng1, Kcnh3, Kcnh7, Kcnj16,
Kcnk10, Kcnn4, Klhdc7a, Lancl3, Lhx2, Lhx6, Lhx8, Lhx9, Lipg, Lix1, Lmo1, Lmod1, Lmx1a, Lnx1, Lpar4, Lpo, Lrch4, Lrrc18, Lrtm2, Lsr, Lypd6, Lypd6b, Lzts1, Mal2, Mapk12,
Mc4r, Mef2c, Mettl21c, Mfng, Mical2, Mir670hg, Mlc1, Mlf2, Mme, Mogat2, Mpped1, Mrgprf, Msx1, Myb, Myo10, Myo1f, Myo5b, Nanos1, Ndnf, Necab1, Neurod1, Neurod2, Neurod6, Neurog2, Nfam1,
Nhlh1, Nkain3, Nkx2-1, Npas1, Npffr1, Nphs2, Npnt, Npy1r, Npy2r, Nr2e1, Nr4a2, Nrn1, Ntn5, Ntsr1, Nxph3, Oca2, Ogn, Omd, Optc, Osmr, Otud1, Otx1, Otx2, P2ry1, Palmd,
Pantr1, Pax6, Pcgf5, Pcp4, Pik3ap1, Pik3cg, Pirt, Pitx3, Piwil4, Pla2g5, Plce1, Plppr5, Plxnd1, Pmel, Pou3f3, Ppp1r1b, Prokr2, Prrx2, Pstpip2, Ptgdr, Ptgs2, Ptprz1, Rag1, Ranbp3l, Rasgrp1,
Rasl11a, Rbm20, Rlbp1, Rnf180, Rph3a, Rtn4rl2, Rwdd3, S100a3, S1pr1, Samd3, Satb2, Scel, Scn11a, Scn5a, Sel1l3, Sertm1, Sfrp1, Shc3, Shisa8, Shox2, Six2, Six3, Slc13a4, Slc17a7, Slc17a8,
Slc18a2, Slc1a5, Slc22a2, Slc22a6, Slc22a8, Slc6a17, Slc6a7, Slitrk2, Sncaip, Sostdc1, Sox1, Sox2, Sox9, Sp8, Sp9, Spaca1, Sphkap, Spo11, Spry1, Spry4, Srrm4, Sstr2, Sstr3, St6galnac5, St8sia2,
Stard8, Stmn2, Sypl2, Sytl5, Tbr1, Tbx15, Tbx18, Tfap2a, Tfap2b, Tfap2d, Tiam2, Tjp3, Tm4sf1, Tmem179, Tmem51, Tmprss7, Tnfaip2, Tnfrsf14, Trnp1, Trpa1, Trpc4, Tshr, Tuba1b, Ubl4b, Unc5d,
Usp44, Vax1, Vcam1, Veph1, Vipr2, Wfdc2, Wnt7a, Wnt8b, Xpnpep2, Xylt1, Zbtb18, Zcchc12

Set: Genes Up-Regulated In Brain Vs Spinal Cord Derived OPCs PMID30078729
Study: PMID:30078729
